Set: LJI308_NCI-H1792
Species: Homo sapiens
Database: Harmonizome dataset Tahoe Therapeutics Tahoe 100M Perturbation Atlas
Description: LJI308 perturbation in NCI-H1792 cell line (Tahoe Therapeutics)
Set type: drug perturbation
Association: gene-drug perturbation associations by differential expression of gene following drug perturbation
Measurement: gene expression by RNA-seq

Increased expression (100):
- PCBP2 (poly(rC) binding protein 2)
- FN1 (fibronectin 1)
- ITPR1 (inositol 1,4,5-trisphosphate receptor type 1)
- IFI6 (interferon alpha inducible protein 6)
- LDHA (lactate dehydrogenase A)
- SOD2 (superoxide dismutase 2)
- ABTB2 (ankyrin repeat and BTB domain containing 2)
- ENO1 (enolase 1)
- RPS12 (ribosomal protein S12)
- AHNAK (AHNAK nucleoprotein)
- B2M (beta-2-microglobulin)
- LOX (lysyl oxidase)
- IFI44L (interferon induced protein 44 like)
- ZSWIM6 (zinc finger SWIM-type containing 6)
- APLP2 (amyloid beta precursor like protein 2)
- INTS6 (integrator complex subunit 6)
- EIF2AK2 (eukaryotic translation initiation factor 2 alpha kinase 2)
- SCD (stearoyl-CoA desaturase)
- CA12 (carbonic anhydrase 12)
- IFITM1 (interferon induced transmembrane protein 1)
- RPL4 (ribosomal protein L4)
- SQSTM1 (sequestosome 1)
- MYC (MYC proto-oncogene, bHLH transcription factor)
- NAP1L1 (nucleosome assembly protein 1 like 1)
- PARP14 (poly(ADP-ribose) polymerase family member 14)
- OS9 (OS9 endoplasmic reticulum lectin)
- IGFBP3 (insulin like growth factor binding protein 3)
- FAM20C (FAM20C golgi associated secretory pathway kinase)
- RNF213 (ring finger protein 213)
- HDAC9 (histone deacetylase 9)
- DST (dystonin)
- ARIH1 (ariadne RBR E3 ubiquitin protein ligase 1)
- RPL37A (ribosomal protein L37a)
- HLA-E (major histocompatibility complex, class I, E)
- LRRFIP1 (LRR binding FLII interacting protein 1)
- RPS8 (ribosomal protein S8)
- PPP1R15A (protein phosphatase 1 regulatory subunit 15A)
- STAT1 (signal transducer and activator of transcription 1)
- AADAC (arylacetamide deacetylase)
- SFTPA2 (surfactant protein A2)
- RPS17 (ribosomal protein S17)
- RPL31 (ribosomal protein L31)
- RPS27 (ribosomal protein S27)
- CAMK1D (calcium/calmodulin dependent protein kinase ID)
- ANGPTL4 (angiopoietin like 4)
- RPL3 (ribosomal protein L3)
- PLIN2 (perilipin 2)
- CUX1 (cut like homeobox 1)
- IFIT3 (interferon induced protein with tetratricopeptide repeats 3)
- KTN1 (kinectin 1)
- C1R (complement C1r)
- PTPRB (protein tyrosine phosphatase receptor type B)
- FBN1 (fibrillin 1)
- TGFB1 (transforming growth factor beta 1)
- EXT1 (exostosin glycosyltransferase 1)
- RPS3 (ribosomal protein S3)
- MAGI2 (membrane associated guanylate kinase, WW and PDZ domain containing 2)
- JUN (Jun proto-oncogene, AP-1 transcription factor subunit)
- DDIT3 (DNA damage inducible transcript 3)
- SOX9 (SRY-box transcription factor 9)
- IFIT2 (interferon induced protein with tetratricopeptide repeats 2)
- FNIP1 (folliculin interacting protein 1)
- EDIL3 (EGF like and discoidin domains 3)
- AGAP1 (ArfGAP with GTPase domain, ankyrin repeat and PH domain 1)
- PKM (pyruvate kinase M1/2)
- MX1 (MX dynamin like GTPase 1)
- ISG15 (ISG15 ubiquitin like modifier)
- SP100 (SP100 nuclear body protein)
- SOS1 (SOS Ras/Rac guanine nucleotide exchange factor 1)
- BNIP3 (BCL2 interacting protein 3)
- RND3 (Rho family GTPase 3)
- APP (amyloid beta precursor protein)
- RPL27 (ribosomal protein L27)
- HNRNPA2B1 (heterogeneous nuclear ribonucleoprotein A2/B1)
- NPM1 (nucleophosmin 1)
- KCNMA1 (potassium calcium-activated channel subfamily M alpha 1)
- NCOR2 (nuclear receptor corepressor 2)
- GYS1 (glycogen synthase 1)
- SLIT2 (slit guidance ligand 2)
- NTN4 (netrin 4)
- RASAL2 (RAS protein activator like 2)
- ABCA1 (ATP binding cassette subfamily A member 1)
- UBC (ubiquitin C)
- NAV2 (neuron navigator 2)
- MX2 (MX dynamin like GTPase 2)
- ABL2 (ABL proto-oncogene 2, non-receptor tyrosine kinase)
- HLA-B (major histocompatibility complex, class I, B)
- ASPH (aspartate beta-hydroxylase)
- SRRM2 (serine/arginine repetitive matrix 2)
- HERC4 (HECT and RLD domain containing E3 ubiquitin protein ligase 4)
- PMEPA1 (prostate transmembrane protein, androgen induced 1)
- RPL26 (ribosomal protein L26)
- LRMDA (leucine rich melanocyte differentiation associated)
- FOS (Fos proto-oncogene, AP-1 transcription factor subunit)
- FOSB (FosB proto-oncogene, AP-1 transcription factor subunit)
- PNPT1 (polyribonucleotide nucleotidyltransferase 1)
- EIF3B (eukaryotic translation initiation factor 3 subunit B)
- VEGFA (vascular endothelial growth factor A)
- MYH9 (myosin heavy chain 9)
- LHFPL2 (LHFPL tetraspan subfamily member 2)

Decreased expression (100):
NAMPT, CXCL8, MT2A, TMSB10, EFNA5, GAPDH, HSP90B1, HIF1A, STC1, CD44, HSPA5, ITGA2, ELL2, RBMS3, SRGAP1, APBB2, NRP1, RICTOR, GPRC5A, GOLGA4, PDE4D, ANTXR2, CD55, RBM39, BASP1,
PITPNC1, SDK1, OSMR, PTPN12, SPRED2, MAP4K4, NPC1, ITGB1, ARHGAP5, HMGA2, FBXL13, AKAP13, CDCP1, DOCK5, KDM2A, TFPI2, TFPI, ZMYND8, RAB27B, MINDY2, TM4SF1, SERPINE1, RAP1B, KLF6, CDH13,
ZNF292, HAS2, LMAN1, OGA, FUT8, PARD3, EIF1, PPFIBP1, GRB10, GLCCI1, DNAJC1, CNOT2, IER3, YBX3, AP3B1, EREG, RASSF8, RIOK3, USP3, MSRB3, COG5, SIPA1L1, FAM107B, EMP1, PCNX1,
USP34, SRP54, PTBP3, TOP1, LUZP1, SLC38A1, GCC2, MTSS1, NUMB, CDK17, BMAL2, GPAT3, MAP3K2, CTNND1, RNF149, RPS21, PRRC2C, KMT2E, KMT2C, KLF7, ANKRD28, DAAM1, BIRC6, AKAP12, RUNX1
